Organism: Homo sapiens
Source: Enrichr library LINCS L1000 Chem Pert
Set type: genes differentially expressed after treatment with a drug or compound
Resource: https://clue.io/

Up-regulated or higher (79):
ABHD2, ADGRE5, ADH5, ADRA1A, AKR1C2, AMN, APEH, ARF6, ARHGAP11A, ATP6V0E1, ATXN7L1, B9D2, BCR, BHLHE40, BNC2, C9orf40, CALCRL, CAPRIN1, CAV2, CFDP1, CLASP2, CNOT6, CPNE6, CREB1, CRIPT,
CRYBG2, CSGALNACT2, CTRB2, CYLD, CYP2A7P1, DBH, DKFZP434A062, DRD1, DTX2, EAF2, EGOT, ELP4, ERBB3, ERLIN1, FAM234B, FGA, FRS2, FUBP1, GAS2, GHR, GNL3L, GRM1, GUCY1B1, GUCY1B2, GUF1,
HEG1, HTRA1, IL16, IL22RA1, IPO7, ITGB1BP1, LDLRAP1, MISP, MYO1F, NPAT, NR0B2, PCLAF, POU4F2, PPP2R5D, PTK2B, PWP1, RAD50, RTN3, SOX11, TERF2IP, VIPAS39, ZNF329, ZNF821, ZNF83, ZNF862,
ZWILCH, ZWINT, ZXDB, ZXDC

Down-regulated or lower (48):
KCND3, NFIB, MAP2K2, ARHGDIB, CYP51A1, COA1, CPA2, PDE4DIP, OXCT1, ALDH3B1, FXYD3, KLF3-AS1, LOC100508797, NET1, GFI1B, ZNF451, FBLN2, TRAM2, MLEC, BAHCC1, NUSAP1, EHD2, IL6ST, PGRMC1, ELK4,
NOP14-AS1, AMIGO2, TIMM17B, CXCL2, GTF2E2, PTPRF, CHRNA5, CCNC, WASHC3, DSP, RAB27A, ADAM28, ITCH, CTRL, ATP8B2, DUSP7, HFE, EID1, FLJ11292, ATP5MG, TFDP1, ALDH6A1, CUL9

Set: CPC014 MCF7 24H-BRD-U73238814-10.0
